Ixazomib citrate_AN3 CA
Homo sapiens, Harmonizome dataset Tahoe Therapeutics Tahoe 100M Perturbation Atlas

Ixazomib citrate perturbation in AN3 CA cell line (Tahoe Therapeutics)

Set type: drug perturbation
Association: gene-drug perturbation associations by differential expression of gene following drug perturbation
Measurement: gene expression by RNA-seq

Increased expression (100):
MGP, HSP90AB1, MEST, HNRNPA2B1, NPM1, EIF3A, UBC, HSPA8, SPAG9, HSP90AA1, KIF1B, PRKG1, DNAJC2, HSPA4, PDK4, YWHAG, TSHZ2, TMSB4X, SCD, RBM33, FNIP1, TOP2B, PNN, WBP11, DOCK1,
PSMD11, PPP2R2A, RBM25, GOLGA4, EEF1A1, UTRN, PSMD14, ZNF608, UBR2, DYNC1H1, AMBRA1, MAP1B, PSMD2, USP9X, TRIP12, CASC3, UBQLN1, TAS2R14, SLMAP, MYL6, GLRX3, SF3B1, PPP6R3, RALGAPA2, FAM219A,
WDR43, ARHGAP21, SERINC1, BNIP3, SOD2, QKI, VEGFA, TEAD1, RB1CC1, CNN3, UBAP1, SRRM2, ANP32E, DNAJC5, LRPPRC, DHX36, PABPC4, NRDC, UGGT1, H1-4, PSME4, KIAA0232, ZMIZ1, DYRK1A, AOPEP,
EIF4G1, EEF1G, RABEP1, MOB1B, SUN1, EZH2, NAA25, MEMO1, FRS2, AFF4, YTHDC1, MKLN1, EZR, SIK3, SFTPA2, CECR2, CRY1, TIAL1, PNISR, HDGF, BRD4, UBE3A, TMEM131, PDCD11, BRD2

Decreased expression (100):
- GAPDH (glyceraldehyde-3-phosphate dehydrogenase)
- PABPC1 (poly(A) binding protein cytoplasmic 1)
- VIM (vimentin)
- PDE4D (phosphodiesterase 4D)
- NDRG1 (N-myc downstream regulated 1)
- CADM2 (cell adhesion molecule 2)
- RPLP1 (ribosomal protein lateral stalk subunit P1)
- TOP2A (DNA topoisomerase II alpha)
- MT2A (metallothionein 2A)
- ERO1A (endoplasmic reticulum oxidoreductase 1 alpha)
- TPT1 (tumor protein, translationally-controlled 1)
- TMSB10 (thymosin beta 10)
- RPS6 (ribosomal protein S6)
- RPS19 (ribosomal protein S19)
- RBPJ (recombination signal binding protein for immunoglobulin kappa J region)
- PDIA3 (protein disulfide isomerase family A member 3)
- HSP90B1 (heat shock protein 90 beta family member 1)
- CENPF (centromere protein F)
- ACTG1 (actin gamma 1)
- PKM (pyruvate kinase M1/2)
- IER3 (immediate early response 3)
- RPS8 (ribosomal protein S8)
- GPC6 (glypican 6)
- RPS24 (ribosomal protein S24)
- ENO1 (enolase 1)
- RPL35A (ribosomal protein L35a)
- ASPH (aspartate beta-hydroxylase)
- PHLDA1 (pleckstrin homology like domain family A member 1)
- B2M (beta-2-microglobulin)
- DLG1 (discs large MAGUK scaffold protein 1)
- GNAS (GNAS complex locus)
- PTMA (prothymosin alpha)
- RPS25 (ribosomal protein S25)
- RPS13 (ribosomal protein S13)
- NIPBL (NIPBL cohesin loading factor)
- FNDC3B (fibronectin type III domain containing 3B)
- TUBB (tubulin beta class I)
- RPL23 (ribosomal protein L23)
- FTL (ferritin light chain)
- RPLP0 (ribosomal protein lateral stalk subunit P0)
- FN1 (fibronectin 1)
- HMGB1 (high mobility group box 1)
- VDAC1 (voltage dependent anion channel 1)
- TPM4 (tropomyosin 4)
- DIAPH3 (diaphanous related formin 3)
- RAD51B (RAD51 paralog B)
- ANXA2 (annexin A2)
- EXT1 (exostosin glycosyltransferase 1)
- TPI1 (triosephosphate isomerase 1)
- HSPA5 (heat shock protein family A (Hsp70) member 5)
- PTK2 (protein tyrosine kinase 2)
- MBD5 (methyl-CpG binding domain protein 5)
- EGR1 (early growth response 1)
- EIF4G3 (eukaryotic translation initiation factor 4 gamma 3)
- RPLP2 (ribosomal protein lateral stalk subunit P2)
- APBB2 (amyloid beta precursor protein binding family B member 2)
- RANBP17 (RAN binding protein 17)
- ASH1L (ASH1 like histone lysine methyltransferase)
- WWOX (WW domain containing oxidoreductase)
- USP34 (ubiquitin specific peptidase 34)
- KTN1 (kinectin 1)
- KPNB1 (karyopherin subunit beta 1)
- DCBLD2 (discoidin, CUB and LCCL domain containing 2)
- CCNI (cyclin I)
- RPS23 (ribosomal protein S23)
- NUCKS1 (nuclear casein kinase and cyclin dependent kinase substrate 1)
- PRELID2 (PRELI domain containing 2)
- P4HB (prolyl 4-hydroxylase subunit beta)
- FGFR1 (fibroblast growth factor receptor 1)
- FOXC1 (forkhead box C1)
- RPL19 (ribosomal protein L19)
- LOC112694756 (uncharaterized LOC112694756)
- RPS16 (ribosomal protein S16)
- PAN3 (poly(A) specific ribonuclease subunit PAN3)
- NAP1L1 (nucleosome assembly protein 1 like 1)
- S100A10 (S100 calcium binding protein A10)
- RPS20 (ribosomal protein S20)
- BSG (basigin (Ok blood group))
- RPL12 (ribosomal protein L12)
- FBXO11 (F-box protein 11)
- WSB1 (WD repeat and SOCS box containing 1)
- PFN1 (profilin 1)
- SPRED2 (sprouty related EVH1 domain containing 2)
- NFIB (nuclear factor I B)
- FAM13A (family with sequence similarity 13 member A)
- NEK7 (NIMA related kinase 7)
- NUP58 (nucleoporin 58)
- RPL9 (ribosomal protein L9)
- YAP1 (Yes1 associated transcriptional regulator)
- MKI67 (marker of proliferation Ki-67)
- RABGEF1 (RAB guanine nucleotide exchange factor 1)
- TANC2 (tetratricopeptide repeat, ankyrin repeat and coiled-coil containing 2)
- SSBP2 (single stranded DNA binding protein 2)
- ANKRD11 (ankyrin repeat domain 11)
- RPS11 (ribosomal protein S11)
- RSF1 (remodeling and spacing factor 1)
- LDHA (lactate dehydrogenase A)
- SPARC (secreted protein acidic and cysteine rich)
- USP3 (ubiquitin specific peptidase 3)
- TBL1XR1 (TBL1X/Y related 1)
